CPC006 MDST8 6H-geldanamycin-10.0
Homo sapiens, Enrichr library LINCS L1000 Chem Pert

Set type: genes differentially expressed after treatment with a drug or compound
Resource: https://clue.io/

Up-regulated or higher (108):
- AAMDC (adipogenesis associated Mth938 domain containing)
- ACP1 (acid phosphatase 1)
- ACTN2 (actinin alpha 2)
- ADD3 (adducin 3)
- ALDOB (aldolase, fructose-bisphosphate B)
- APOOL (apolipoprotein O like)
- ASRGL1 (asparaginase and isoaspartyl peptidase 1)
- ATP2B2 (ATPase plasma membrane Ca2+ transporting 2)
- BSPRY (B-box and SPRY domain containing)
- C5 (complement C5)
- C6orf62 (chromosome 6 open reading frame 62)
- CALM1 (calmodulin 1)
- CASP10 (caspase 10)
- CCDC144A (coiled-coil domain containing 144A)
- CCDC25 (coiled-coil domain containing 25)
- CCL25 (C-C motif chemokine ligand 25)
- CD81 (CD81 molecule)
- CDHR1 (cadherin related family member 1)
- CEP57 (centrosomal protein 57)
- CHST5 (carbohydrate sulfotransferase 5)
- CLN3 (CLN3 lysosomal/endosomal transmembrane protein, battenin)
- CNTN1 (contactin 1)
- COMMD4 (COMM domain containing 4)
- CORO2B (coronin 2B)
- CORT (cortistatin)
- COTL1 (coactosin like F-actin binding protein 1)
- CRTAP (cartilage associated protein)
- CRTC1 (CREB regulated transcription coactivator 1)
- CSF2RA (colony stimulating factor 2 receptor subunit alpha)
- CTF1 (cardiotrophin 1)
- CYP2W1 (cytochrome P450 family 2 subfamily W member 1)
- DECR2 (2,4-dienoyl-CoA reductase 2)
- DEFB1 (defensin beta 1)
- DICER1 (dicer 1, ribonuclease III)
- DOCK9 (dedicator of cytokinesis 9)
- DSG2 (desmoglein 2)
- DTL (denticleless E3 ubiquitin protein ligase adapter)
- DYNLT1 (dynein light chain Tctex-type 1)
- EML3 (EMAP like 3)
- EP300 (EP300 lysine acetyltransferase)
- EPHB2 (EPH receptor B2)
- EPN2 (epsin 2)
- EPOR (erythropoietin receptor)
- EPS8 (EGFR pathway substrate 8, signaling adaptor)
- ERLIN1 (ER lipid raft associated 1)
- FASTKD1 (FASTK mitochondrial RNA regulator 1)
- FRS3 (fibroblast growth factor receptor substrate 3)
- GADD45A (growth arrest and DNA damage inducible alpha)
- GDI2 (GDP dissociation inhibitor 2)
- GID8 (GID complex subunit 8 homolog)
- GLO1 (glyoxalase I)
- GM2A (ganglioside GM2 activator)
- GOLGA2 (golgin A2)
- GPHN (gephyrin)
- GRID2 (glutamate ionotropic receptor delta type subunit 2)
- GRK6 (G protein-coupled receptor kinase 6)
- H2AC11 (H2A clustered histone 11)
- H2BC8 (H2B clustered histone 8)
- HSD17B11 (hydroxysteroid 17-beta dehydrogenase 11)
- HSP90B1 (heat shock protein 90 beta family member 1)
- HSPH1 (heat shock protein family H (Hsp110) member 1)
- IGHM (immunoglobulin heavy constant mu)
- IL6ST (interleukin 6 cytokine family signal transducer)
- ITGB3 (integrin subunit beta 3)
- JMJD7 (jumonji domain containing 7)
- JUN (Jun proto-oncogene, AP-1 transcription factor subunit)
- KHDRBS3 (KH RNA binding domain containing, signal transduction associated 3)
- KLHL9 (kelch like family member 9)
- MAPKAPK5-AS1 (MAPKAPK5 antisense RNA 1)
- MAU2 (MAU2 sister chromatid cohesion factor)
- MELK (maternal embryonic leucine zipper kinase)
- MNAT1 (MNAT1 component of CDK activating kinase)
- NKAPD1 (NKAP domain containing 1)
- NMT1 (N-myristoyltransferase 1)
- NPBWR2 (neuropeptides B and W receptor 2)
- NPM1 (nucleophosmin 1)
- NPR2 (natriuretic peptide receptor 2)
- NPR3 (natriuretic peptide receptor 3)
- NR2F6 (nuclear receptor subfamily 2 group F member 6)
- OAS1 (2'-5'-oligoadenylate synthetase 1)
- OSER1 (oxidative stress responsive serine rich 1)
- PHGDH (phosphoglycerate dehydrogenase)
- PLS1 (plastin 1)
- PMP22 (peripheral myelin protein 22)
- PMPCA (peptidase, mitochondrial processing subunit alpha)
- PNLIPRP2 (pancreatic lipase related protein 2 (gene/pseudogene))
- POLD4 (DNA polymerase delta 4, accessory subunit)
- PRKAG2 (protein kinase AMP-activated non-catalytic subunit gamma 2)
- PRKG1 (protein kinase cGMP-dependent 1)
- PRY (PTPN13 like Y-linked)
- PTK2B (protein tyrosine kinase 2 beta)
- PTPRF (protein tyrosine phosphatase receptor type F)
- RARB (retinoic acid receptor beta)
- RBM15B (RNA binding motif protein 15B)
- RITA1 (RBPJ interacting and tubulin associated 1)
- RPA2 (replication protein A2)
- SNAP25 (synaptosome associated protein 25)
- SNCA (synuclein alpha)
- ST3GAL6 (ST3 beta-galactoside alpha-2,3-sialyltransferase 6)
- SYT1 (synaptotagmin 1)
- TPM1 (tropomyosin 1)
- TRAPPC3 (trafficking protein particle complex subunit 3)
- TSSK2 (testis specific serine kinase 2)
- VEGFA (vascular endothelial growth factor A)
- VPS26C (VPS26 endosomal protein sorting factor C)
- ZNF451 (zinc finger protein 451)
- ZXDB (zinc finger X-linked duplicated B)
- ZXDC (ZXD family zinc finger C)

Down-regulated or lower (76):
ACOX1, ADAM28, ADM, ADSS2, ANO10, AP1M2, ARID4B, ASXL2, ATF1, ATP2B1, B4GALT7, BAHCC1, CCDC33, CCHCR1, CDC23, CIAO3, CLDN7, CNOT8, CXCR5, DHRS9, DIDO1, DKK3, DNAI2, DYRK1B, EBAG9,
EED, EXOC6B, FOXG1, FPGS, GABRG2, GABRR2, GYG2, HEMK1, IKBKB, IREB2, IRF1, ITCH, KCNJ16, KYAT3, LAMB4, LOC440434, LST1, MAPKBP1, MTMR8, NALF2, NPRL3, OPRM1, PIN1, POLR1HASP, PPP2R5D,
PRAMEF11, RAB11FIP2, RPL23AP7, RREB1, SLC26A1, STK39, TALDO1, TANC2, TMT1A, TSPAN4, UTP25, XBP1, ZNF83, ZNF839, ZNF84, ZNF93, ZNHIT1, ZNHIT3, ZNRF4, ZP2, ZPBP, ZRSR2, ZSCAN12, ZSCAN16, ZYX,
ZZEF1
